Genes Down-Regulated In Inferior Olive Of 5 Week Old ATXN1[82Q] Vs WT GSE122099
Homo sapiens, Enrichr library HDSigDB Human 2021

Study: GSE122099
Set type: gene signatures collected for Huntington's disease research
Resource: https://www.hdinhd.org/

Genes (9):
- DIO2 (iodothyronine deiodinase 2)
- NEFH (neurofilament heavy chain)
- NEFL (neurofilament light chain)
- PCDH9 (protocadherin 9)
- SLC5A7 (solute carrier family 5 member 7)
- SPATA31F1 (SPATA31 subfamily F member 1)
- SPATA31F2P (SPATA31 subfamily F member 2, pseudogene)
- STK32A (serine/threonine kinase 32A)
- SUSD2 (sushi domain containing 2)
